Organism: Homo sapiens
Source: CM4AI KOLF21J CRISPRi Gene Perturbation Atlas, Harmonizome

Up-regulated genes (258):
A3GALT2, ADAM18, ADGRA1, AGO4, AKAP8L, AKR7A3, ALOX15, ALOX5AP, AMHR2, ANKS4B, APH1A, APOBEC3B, ASIC2, ASPA, ATP13A4, ATP13A5, BCL10, BMP6, BTBD17, C16orf78, C1orf146, C1QTNF1, C3AR1, C6orf118, C8orf48,
CALHM1, CALHM5, CALML6, CAPN14, CBX4, CBY2, CCDC157, CCDC27, CCDC90B, CCN3, CCN6, CD300LF, CD3E, CD96, CDK3, CDKN2A, CFAP107, CFAP206, CFAP299, CHTF8, CIMIP2B, CISD1, CLCNKB, CLEC20A, CLEC4D,
CNTD1, CNTN1, COL6A5, COPS6, CROCC, CYP2D6, CYP2E1, DAPL1, DCT, DDB1, DES, DIPK2B, DLG1, DNAH12, DNAJB13, DUSP29, EFCAB3, EHD1, ELF2, EPC2, EPGN, EPHB4, EPO, EXTL1, FAM220A,
FAM237B, FARS2, FBXW8, FCN1, FGF7, FOXD1, FOXP4, GAD2, GALR3, GATA1, GBA3, GBP1, GBP6, GCNT3, GET1, GFI1, GFRAL, GJA5, GMNC, GNA15, GNG8, GOLGA2, GP2, GPM6B, GPR55,
GPX5, GRIN1, HIGD1C, HLA-DQA1, HSD3B2, IDUA, IL19, IL1B, IL6, INSM1, IRX1, ISL1, ITGAM, ITGAX, ITGBL1, KBTBD6, KCNK3, KISS1, KLHL33, KLK2, KLRK1, LAMB3, LGALS14, LGSN, LOC122526780,
LPAR5, LRRC36, LRRC73, LRRCC1, LST1, MAGEB3, MAP2K1, MAP3K7CL, MAPK11, MGAM, MNX1, MS4A12, MSANTD1, MYC, MYOZ2, MYPN, NDP, NEBL, NKTR, NOAZFP, NR5A1, NT5DC1, NT5DC4, NTRK1, NXPE1,
NYAP2, OR1B1, OR5B12, OR6B1, OR8A1, OR8J1, ORMDL2, P2RX6, P2RY6, PADI6, PAG1, PAX5, PDE7A, PF4V1, PGAP3, PHF21B, PHF24, PIP5KL1, PLPP4, PNLIPRP1, PNPLA1, POLI, POTEA, PPP1R42, PRB4,
PRDM12, PRDM7, PRICKLE4, PRL, PRLHR, PRR18, PSMG4, PTGDR2, PTGER2, PTGER4, PTP4A1, PXDC1, RAMP3, ROM1, RPEL1, RSPH10B, RSPH6A, RTKN2, S100A4, SARNP, SCN10A, SCN2A, SEC14L1, SERPINA5, SGCB,
SHOX2, SIRT7, SLC15A5, SLC1A2, SLC22A16, SLC25A13, SLC25A45, SLC25A47, SLC26A6, SLC32A1, SLC39A9, SLC52A1, SLC7A4, SLC7A9, SMIM31, SMUG1, SPATA31E1, SPINT4, SPRR1B, SPTBN1, SRGN, SRPX2, SSTR3, ST8SIA4, STPG3,
SYNE3, SYT5, TAAR1, TAGAP, TBPL2, TBX20, TBX22, TDRD6, TECRL, TEKT1, TM2D1, TMEM270, TMEM275, TMPRSS11A, TNFRSF6B, TRIM44, TRIM77, TTI2, UGT2B4, VLDLR, VN1R1, VN1R2, WDR44, WFDC11, XKR9,
ZC3H12D, ZIC4, ZNF177, ZNF283, ZNF316, ZNF496, ZNF518A, ZNF593OS

Silenced gene: HAGH
